Gene list: LJP006 SKBR3 24H-QL-XII-47-0.12
Species: Homo sapiens
Database: Enrichr library LINCS L1000 Chem Pert
Set type: genes differentially expressed after treatment with a drug or compound
Resource: https://clue.io/

Up-regulated or higher (53):
ABCC3 AUTS2 BLVRA BNIP3L CBR3 CCND1 CDO1 CHI3L1 CLDN10 CLU CPA3 CPD CST1 CX3CR1 DICER1 EGFR EREG ETS2 G0S2 GABRP GNLY GULP1 H2AC6 H2BC5 HBD
HMOX1 HOPX IRS1 KRAS LGALS3 MGLL NBPF10 NEBL PFKFB3 PLCB4 RAB13 RFTN1 RGCC RIN2 RPL38 RXYLT1 SERPINB6 SIX1 SLC39A8 SQSTM1 TFPI2 TMEM176B TSC22D1 TWIST1 YTHDF1
ZBTB38 ZIC1 ZNF185

Down-regulated or lower (60):
- ADD3 (adducin 3)
- AKT1 (AKT serine/threonine kinase 1)
- ALDH1A2 (aldehyde dehydrogenase 1 family member A2)
- ANPEP (alanyl aminopeptidase, membrane)
- ATP5MC3 (ATP synthase membrane subunit c locus 3)
- CALD1 (caldesmon 1)
- CCL2 (C-C motif chemokine ligand 2)
- CCL20 (C-C motif chemokine ligand 20)
- CCNA2 (cyclin A2)
- CDH2 (cadherin 2)
- CHN1 (chimerin 1)
- CNN1 (calponin 1)
- CRYAB (crystallin alpha B)
- CXCL8 (C-X-C motif chemokine ligand 8)
- CYBA (cytochrome b-245 alpha chain)
- CYP1B1 (cytochrome P450 family 1 subfamily B member 1)
- CYP4B1 (cytochrome P450 family 4 subfamily B member 1)
- CYP51A1 (cytochrome P450 family 51 subfamily A member 1)
- DDX3Y (DEAD-box helicase 3 Y-linked)
- DHCR7 (7-dehydrocholesterol reductase)
- E2F2 (E2F transcription factor 2)
- EBP (EBP cholestenol delta-isomerase)
- FABP7 (fatty acid binding protein 7)
- FOS (Fos proto-oncogene, AP-1 transcription factor subunit)
- GRN (granulin precursor)
- HACD3 (3-hydroxyacyl-CoA dehydratase 3)
- HAT1 (histone acetyltransferase 1)
- HLA-G (major histocompatibility complex, class I, G)
- HMGCS1 (3-hydroxy-3-methylglutaryl-CoA synthase 1)
- HSPA8 (heat shock protein family A (Hsp70) member 8)
- IDI1 (isopentenyl-diphosphate delta isomerase 1)
- IGFBP2 (insulin like growth factor binding protein 2)
- INSIG1 (insulin induced gene 1)
- KRT14 (keratin 14)
- KRT15 (keratin 15)
- KRT19 (keratin 19)
- KRT5 (keratin 5)
- LDLR (low density lipoprotein receptor)
- LGALS3BP (galectin 3 binding protein)
- LIG1 (DNA ligase 1)
- MSMO1 (methylsterol monooxygenase 1)
- MYBL2 (MYB proto-oncogene like 2)
- MYCBP (MYC binding protein)
- PCLAF (PCNA clamp associated factor)
- PGAM1 (phosphoglycerate mutase 1)
- PHGDH (phosphoglycerate dehydrogenase)
- PRKCD (protein kinase C delta)
- PSAP (prosaposin)
- RNF128 (ring finger protein 128)
- RPS4Y1 (ribosomal protein S4 Y-linked 1)
- RRM2 (ribonucleotide reductase regulatory subunit M2)
- SCD (stearoyl-CoA desaturase)
- SDC2 (syndecan 2)
- SFN (stratifin)
- SFRP1 (secreted frizzled related protein 1)
- SGK1 (serum/glucocorticoid regulated kinase 1)
- STMN1 (stathmin 1)
- TMSB15A (thymosin beta 15A)
- TYMS (thymidylate synthetase)
- ZWINT (ZW10 interacting kinetochore protein)
